Gene set: Isoprenaline-15 mg/kg in Saline-Rat-Heart-5d
Species: Rattus norvegicus
Database: Enrichr library DrugMatrix
Set type: genes differentially expressed in rat or human cells and tissues after a compound
Resource: https://ntp.niehs.nih.gov/drugmatrix/

Up-regulated or higher (281):
Abcc1, Abcc4, Abi1, Acsl1, Acta1, Adamts1, Add3, Adipor2, Adora3, Ahdc1, Akap1, Alas2, Alcam, Anp32a, Aoc3, Arhgef12, Asxl1, Atf3, Atp2b1, Atp5f1d, Atp6v1c1, Baat, Banf1, Bgn, Bmpr2,
Btf3, Btg2, Cacna2d1, Camk2g, Capn15, Casq2, Cavin1, Cavin3, Cblb, Cbx6, Ccdc80, Ccdc86, Ccnd2, Ccnt2, Cd47, Cd63, Cdc42, Cdc50a, Cdh13, Cdk19, Cipc, Cisd2, Cldnd1, Clic2, Clic5,
Col5a1, Copz1, Cpd, Cpne3, Creg1, Csde1, Csrp3, Cul5, Cxxc5, Cyp26b1, Cyp51, Daam1, Dapk1, Dcn, Ddx24, Ddx6, Depp1, Desi2, Dhdds, Dusp2, Dusp7, Dyrk2, Efr3a, Ehd4, Eif3a,
Erg, Etf1, Faap24, Fads3, Fbn1, Fhl1, Fitm2, Folr1, Foxa3, Fstl1, Fyttd1, Galnt2, Gapvd1, Gatad2a, Gbe1, Gda, Ghdc, Gldc, Glod5, Glul, Gnao1, Gpatch8, Gpc1, Gpnmb, Gpr21,
Gsk3b, Hccs, Herpud1, Hip1, Hipk2, Hmga2, Hrg, Hspb6, Hspb7, Igfbp5, Ikzf5, Il6st, Inhbe, Inpp4b, Ints13, Irf2bpl, Itgb1bp2, Itm2c, Ivns1abp, Kcnk3, Kdm5b, Klf4, Klf6, Klf7, Klf9,
Kmt5a, Lamp2, Ldb3, Lgals1, Lman1, Lmo4, Lmod2, Loxl2, Lrp6, Maf, Magt1, Map3k12, Marcks, Med1, Mef2a, Mfap5, Mgat3, Mkks, Mmp2, Mpp1, Mrpl18, Mrpl43, Mrpl45, Mrps15, Msi2,
Msl2, Mtdh, Mterf4, Mtmr9, Mxd4, Myadml2, Mylk3, Myo9b, Ndufa3, Nf1, Nfib, Nlgn2, Npm1, Nptxr, Nsa2, Nt5e, Oxr1, P4ha1, P4hb, Pabir1, Paics, Palm2akap2, Papola, Park7, Pcmtd1,
Pcmtd2, Pcolce, Pdk4, Pdlim5, Pecr, Pfdn1, Pgap2, Phlda1, Pi4k2a, Pld2, Plpp3, PMF31, Popdc2, Postn, Ppargc1a, Ppm1b, Ppp2r5c, Ppp3ca, Ppp4r3a, Prkaa2, Prkar2a, Psma4, Psma6, Psmd4, Pum1,
Pxmp4, Qki, Rab12, Rab8b, Rabl6, Rai14, Rbm25l1, Rcor1, Rgs5, Rhoa, Rnf166, Rock2, Rpl12, Rpl39, Rpp14, Rpp25l, Rps19, Rpsa, Rrad, Rtn4, Rxrg, S100a4, Sars1, Sc5d, Scn4a,
Scn7a, Secisbp2l, Serpini2, Sertad2, Sgcb, Slc25a30, Slc25a4, Slc4a4, Slc6a18, Slc7a9, Sln, Socs2, Sppl2a, Srrm2, Stat3, Stt3b, Sulf2, Dst, Synj2, Tacr1, Tagln, Tceal9, Tcf4, Thbs4, Timm23,
Timp2, Tmed7, Tmed9, Tmem263, Tnf, Tob2, Tor1aip1, Tpm2, Trappc5, Trio, Tsc22d4, Tsen34, Tsn, Ttn, Txlnb, Txnip, Ube2b, Ube2g1, Ubl3, Usp2, Utrn, Vps51, Wbp1l, Wdr37, Wipf1,
Wsb2, Ybx1, Yme1l1, Zbtb7a, Zcchc7, Zdhhc20

Down-regulated or lower (319):
Acaa2, Acadl, Acadm, Acads, Acadvl, Acat1, Acox1, Actn2, Acy1, Adamtsl4, Adprhl1, Agl, Agrn, Akr1a1, Akt1, Akt2, Aldh6a1, Alpk3, Amfr, Ankrd10, Anp32e, Apoo, Araf, Arhgap21, Arl2bp,
Arl8b, Atad1, Atp1b1, Atp5f1a, Atp5mc1, Atp5mc2, Atp5mc3, Atp5pb, Atp5po, Bag3, Bckdhb, Bri3, Btbd1, Bzw2, C18h18orf32, C20h6orf136, Calm3, Cav1, Ccdc141, Ccng1, Cd1d1, Cd74, Cdc45, Cep85, Chchd3,
Chpt1, Cisd1, Ckm, Clk4, Coa5, Col4a1, Cops9, Coq10a, Cox5a, Cox6a2, Cox7a2l, Cox7b, Cox8b, Cpt1b, Cpt2, Crat, Cryab, Cs, Cspg4, Ctbp1, Dab2ip, Dennd2b, Dennd4b, Dennd5a, Dhrs7c,
Dmrt2, Dsp, Dusp3, Dync1li2, Dynll1, Echs1, Ehd2, Eif2s2, Eif4a1, Eif5, Ephx2, Esam, Etfb, Etnk1, Fabp4, Fblim1, Fermt2, Fh, Fhl2, Fitm1, Flna, Fmc1, Fundc1, Gipc2, Gnb1,
Gpx3, Gstp1, Hadh, Hadhb, Hao2, Hbs1l, Hhatl, Hipk1, Hnrnpk, Hopx, Hprt1, Hrc, Hspe1, Ibsp, Id3, Idh3g, Immt, Inha, Inpp5f, Isg20l1, Ivd, Jam2, Kat2b, Kdelr1, Kgd4,
Kiaa1191, Kmt2b, Lamtor1, Ldha, Ldhb, LOC685548, LOC690109, Lrpprc, Lsm5, Ltbp4, Luc7l2, Maf1, Man1c1, Marchf6, Mavs, Mbd3, Mdh1, Mdh2, Mfn2, Micos10, Miga2, Mims1, Mlip, Mlycd, Mmp15,
Mmrn2, Mrfap1, Mrpl42, Mrps16, Mrps23, Mrps24, Mrps35, Myadm, Mybpc3, Myh9, Myl3, Nap1l4, Ndufa10l1, Ndufa5, Ndufaf8, Ndufb5, Ndufb8, Ndufs2, Ndufs6, Ndufs7, Ndufv2, Nedd8, Nek7, Neurl2, Nfe2l2,
Nisch, Nme2, Nnt, Notch1, Nudt3, Nudt4, Obscn, Oxa1l, Pcbp1, Pcca, Pck1, Pde4dip, Pdlim1, Penk, Pgam1, Pgk1, Phldb1, Phpt1, Pkdcc, Pkig, Pklr, Plcg1, Plec, Plpp7, Plxnb1,
Pnpla2, Pnrc2, Poglut3, Pole4, Ppa1, Ppfibp1, Ppp1cb, Ppp2ca, Ppp2cb, Ppp2r1b, Prdx1, Prdx2, Prp2, Prph, Prps1, Psma1, Psma2, Psma5, Psmb3, Psmb7, Psmc5, Psmd2, Psmd3, Psme1, Ptgr2,
Pth2r, Ptpn11, Puf60, Rab11a, Rack1, Raly, Ran, Rangrf, Rapgef5, Rbis, Rbm39, Rbpms, Rbpms2, Rcan2, Rere, RGD1561181, Rheb, Rhot1, Rmnd5a, Rnf10, Rnps1, Rpl23, Rpl29, Rps11, Rps17,
Rps3a, Rps6, Rps8, Rraga, Rtl8a, S100a1, Samm50, Scp2, Sdcbp, Sdhb, Sec31a, Serbp1, Sert1, Shank3, Slain2, Slc12a7, Slc25a3, Slc38a2, Slc4a3, Slc6a8, Smad5, Smim7, Smpd1, Sod1, Sorbs1,
Sox18, Sparc, Spink8, Sptbn1, Srsf5, St3gal6, Stard7, Sub1, Suclg1, Sumo3, Swi5, Taf4, Tcea3, Tcp11l2, Timm10, Timm21, Tle5, Tln1, Tmem134, Tmem14c, Tmem38a, Tnni3, Tnni3k, Tns1, Top1,
Tpm1, Tpt1, Trim28, Tspan12, Tspan3, Txn1, Ucp2, Ugp2, Uqcrc2, Uqcrh, Vdac2, Vegfa, Vegfb, Wdr13, Xirp1, Ywhag, Zeb1, Zfand6, Zfp638
